Gene list: prednisolone-2393
Species: Homo sapiens
Database: Harmonizome dataset CMAP Signatures of Differentially Expressed Genes for Small Molecules
Set type: small molecule perturbation
Association: gene-small molecule associations by differential expression of gene following small molecule perturbation
Measurement: gene expression by microarray

Increased expression (99):
- PHC1 (polyhomeotic homolog 1)
- CRTC1 (CREB regulated transcription coactivator 1)
- INPP5D (inositol polyphosphate-5-phosphatase D)
- PRDM16 (PR/SET domain 16)
- CSGALNACT1 (chondroitin sulfate N-acetylgalactosaminyltransferase 1)
- GLUL (glutamate-ammonia ligase)
- MCAM (melanoma cell adhesion molecule)
- ICA1 (islet cell autoantigen 1)
- IL1R2 (interleukin 1 receptor type 2)
- COL1A1 (collagen type I alpha 1 chain)
- PBXIP1 (PBX homeobox interacting protein 1)
- NRP2 (neuropilin 2)
- SLC20A2 (solute carrier family 20 member 2)
- PORCN (porcupine O-acyltransferase)
- SPTLC2 (serine palmitoyltransferase long chain base subunit 2)
- SOS2 (SOS Ras/Rho guanine nucleotide exchange factor 2)
- MAPK14 (mitogen-activated protein kinase 14)
- MAFB (MAF bZIP transcription factor B)
- TBC1D19 (TBC1 domain family member 19)
- TRIM3 (tripartite motif containing 3)
- AFF3 (ALF transcription elongation factor 3)
- IL27RA (interleukin 27 receptor subunit alpha)
- PLK4 (polo like kinase 4)
- PMS2P3 (PMS1 homolog 2, mismatch repair system component pseudogene 3)
- KDM4C (lysine demethylase 4C)
- RUBCNL (rubicon like autophagy enhancer)
- NDE1 (nudE neurodevelopment protein 1)
- ABR (ABR activator of RhoGEF and GTPase)
- FOXO4 (forkhead box O4)
- RMND5A (required for meiotic nuclear division 5 homolog A)
- CD163 (CD163 molecule)
- B9D2 (B9 domain containing 2)
- PI4K2A (phosphatidylinositol 4-kinase type 2 alpha)
- MXD4 (MAX dimerization protein 4)
- ACTN2 (actinin alpha 2)
- SLC11A1 (solute carrier family 11 member 1)
- H2AX (H2A.X variant histone)
- TSC22D3 (TSC22 domain family member 3)
- MDM2 (MDM2 proto-oncogene)
- NBR2 (neighbor of BRCA1 lncRNA 2)
- TMT1A (thiol methyltransferase 1A)
- PRR7 (proline rich 7, synaptic)
- GJA4 (gap junction protein alpha 4)
- RIPOR2 (RHO family interacting cell polarization regulator 2)
- AMIGO2 (adhesion molecule with Ig like domain 2)
- EHBP1L1 (EH domain binding protein 1 like 1)
- ZNF3 (zinc finger protein 3)
- CNNM4 (cyclin and CBS domain divalent metal cation transport mediator 4)
- IGLL1 (immunoglobulin lambda like polypeptide 1)
- FOXG1 (forkhead box G1)
- ACADS (acyl-CoA dehydrogenase short chain)
- CARTPT (CART prepropeptide)
- FLT3 (fms related receptor tyrosine kinase 3)
- DHRS9 (dehydrogenase/reductase 9)
- NUP50 (nucleoporin 50)
- STBD1 (starch binding domain 1)
- IL13RA1 (interleukin 13 receptor subunit alpha 1)
- ATXN2L (ataxin 2 like)
- RHOH (ras homolog family member H)
- SIGLEC7 (sialic acid binding Ig like lectin 7)
- SDC2 (syndecan 2)
- IKZF1 (IKAROS family zinc finger 1)
- ZBTB16 (zinc finger and BTB domain containing 16)
- SAPCD1 (suppressor APC domain containing 1)
- NPR3 (natriuretic peptide receptor 3)
- SFI1 (SFI1 centrin binding protein)
- INPP5K (inositol polyphosphate-5-phosphatase K)
- PAPPA (pappalysin 1)
- CSF2RA (colony stimulating factor 2 receptor subunit alpha)
- SNTB1 (syntrophin beta 1)
- IGLV3-19 (immunoglobulin lambda variable 3-19)
- TPST1 (tyrosylprotein sulfotransferase 1)
- DUSP1 (dual specificity phosphatase 1)
- AREG (amphiregulin)
- RTL8A (retrotransposon Gag like 8A)
- ARMC9 (armadillo repeat containing 9)
- SLIT2 (slit guidance ligand 2)
- BET1L (Bet1 golgi vesicular membrane trafficking protein like)
- TGFBR2 (transforming growth factor beta receptor 2)
- RXRB (retinoid X receptor beta)
- FSTL3 (follistatin like 3)
- TMOD1 (tropomodulin 1)
- ZNF407 (zinc finger protein 407)
- ADORA3 (adenosine A3 receptor)
- CCL20 (C-C motif chemokine ligand 20)
- KHK (ketohexokinase)
- FLRT2 (fibronectin leucine rich transmembrane protein 2)
- MINDY2 (MINDY lysine 48 deubiquitinase 2)
- PTPN11 (protein tyrosine phosphatase non-receptor type 11)
- PER1 (period circadian regulator 1)
- PALLD (palladin, cytoskeletal associated protein)
- WIPI1 (WD repeat domain, phosphoinositide interacting 1)
- PTAFR (platelet activating factor receptor)
- AQP9 (aquaporin 9)
- TRIM62 (tripartite motif containing 62)
- FKBP5 (FKBP prolyl isomerase 5)
- PLD2 (phospholipase D2)
- LRRC8B (leucine rich repeat containing 8 VRAC subunit B)
- ALDH3B1 (aldehyde dehydrogenase 3 family member B1)

Decreased expression (99):
- LRP2 (LDL receptor related protein 2)
- HP (haptoglobin)
- PAQR6 (progestin and adipoQ receptor family member 6)
- BBOF1 (basal body orientation factor 1)
- TMEM231 (transmembrane protein 231)
- ZNF747 (zinc finger protein 747)
- C3 (complement C3)
- MTHFSD (methenyltetrahydrofolate synthetase domain containing)
- USP19 (ubiquitin specific peptidase 19)
- RAB3A (RAB3A, member RAS oncogene family)
- KDM5C (lysine demethylase 5C)
- TRAPPC14 (trafficking protein particle complex subunit 14)
- RFNG (RFNG O-fucosylpeptide 3-beta-N-acetylglucosaminyltransferase)
- BHLHE41 (basic helix-loop-helix family member e41)
- DSPP (dentin sialophosphoprotein)
- BCORL1 (BCL6 corepressor like 1)
- ASPN (asporin)
- SRD5A3 (steroid 5 alpha-reductase 3)
- CASP7 (caspase 7)
- MINAR1 (membrane integral NOTCH2 associated receptor 1)
- ZNF675 (zinc finger protein 675)
- TMEM209 (transmembrane protein 209)
- OCEL1 (occludin/ELL domain containing 1)
- CCL2 (C-C motif chemokine ligand 2)
- ZNHIT2 (zinc finger HIT-type containing 2)
- DYM (dymeclin)
- TSPAN32 (tetraspanin 32)
- TESK2 (testis associated actin remodelling kinase 2)
- APOL6 (apolipoprotein L6)
- DDX54 (DEAD-box helicase 54)
- ELP6 (elongator acetyltransferase complex subunit 6)
- CHAC1 (ChaC glutathione specific gamma-glutamylcyclotransferase 1)
- DHRS3 (dehydrogenase/reductase 3)
- RBM47 (RNA binding motif protein 47)
- RIPK1 (receptor interacting serine/threonine kinase 1)
- HIVEP3 (HIVEP zinc finger 3)
- LOC729164
- IL4R (interleukin 4 receptor)
- RELB (RELB proto-oncogene, NF-kB subunit)
- SLC44A1 (solute carrier family 44 member 1)
- ZNF816 (zinc finger protein 816)
- C1QTNF3 (C1q and TNF related 3)
- IRF7 (interferon regulatory factor 7)
- KPTN (kaptin, actin binding protein)
- GBF1 (golgi brefeldin A resistant guanine nucleotide exchange factor 1)
- GNL3LP1 (G protein nucleolar 3 like pseudogene 1)
- SLC38A6 (solute carrier family 38 member 6)
- ZNF428 (zinc finger protein 428)
- VCPIP1 (valosin containing protein interacting protein 1)
- SMG1 (SMG1 nonsense mediated mRNA decay associated PI3K related kinase)
- MEGF8 (multiple EGF like domains 8)
- DGCR11 (DiGeorge syndrome critical region gene 11)
- SFMBT1 (Scm like with four mbt domains 1)
- CD82 (CD82 molecule)
- PIK3R2 (phosphoinositide-3-kinase regulatory subunit 2)
- ACP6 (acid phosphatase 6, lysophosphatidic)
- ZC4H2 (zinc finger C4H2-type containing)
- STUM (stum, mechanosensory transduction mediator homolog)
- TOR4A (torsin family 4 member A)
- CNPY4 (canopy FGF signaling regulator 4)
- PADI1 (peptidyl arginine deiminase 1)
- RGP1 (RGP1 partner of RAB6A GEF complex)
- ECHDC2 (enoyl-CoA hydratase domain containing 2)
- WDR76 (WD repeat domain 76)
- GIPC1 (GIPC PDZ domain containing family member 1)
- INF2 (inverted formin 2)
- BACE1 (beta-secretase 1)
- CBY1 (chibby 1, beta catenin antagonist)
- ADA2 (adenosine deaminase 2)
- CCDC71 (coiled-coil domain containing 71)
- MBTD1 (mbt domain containing 1)
- BTBD2 (BTB domain containing 2)
- PLCB3 (phospholipase C beta 3)
- SNRPN (small nuclear ribonucleoprotein polypeptide N)
- ARHGEF1 (Rho guanine nucleotide exchange factor 1)
- DDN (dendrin)
- FURIN (furin, paired basic amino acid cleaving enzyme)
- WWC2 (WW and C2 domain containing 2)
- PARG (poly(ADP-ribose) glycohydrolase)
- ANXA2P2 (annexin A2 pseudogene 2)
- PRKG2 (protein kinase cGMP-dependent 2)
- NPFFR1 (neuropeptide FF receptor 1)
- IFT81 (intraflagellar transport 81)
- DHX57 (DExH-box helicase 57)
- PPP1R3C (protein phosphatase 1 regulatory subunit 3C)
- GSTCD (glutathione S-transferase C-terminal domain containing)
- PIAS3 (protein inhibitor of activated STAT 3)
- IRF1 (interferon regulatory factor 1)
- ZNF701 (zinc finger protein 701)
- DDX60 (DExD/H-box helicase 60)
- RFXAP (regulatory factor X associated protein)
- ERN2 (endoplasmic reticulum to nucleus signaling 2)
- ITGB7 (integrin subunit beta 7)
- HOPX (HOP homeobox)
- ACADSB (acyl-CoA dehydrogenase short/branched chain)
- DDIT3 (DNA damage inducible transcript 3)
- MAP1S (microtubule associated protein 1S)
- FAM184A (family with sequence similarity 184 member A)
- SERTAD3 (SERTA domain containing 3)
